# Increased/decreased resistance to virus in Calu-3, Virus: SARS-CoV-2 ( isolate BetaCoV/France/ IDF0372/2020) 0.005 MOI

Organism: Homo sapiens
Source: BioGRID ORCS
Library: CP1658 custom Cas9-CRISPR KO library (Rebendenne, 2022) (CRISPRn, knockout, Cas9)
Format: Pool, positive and negative selection
Genes scored: 607
Analysis: Log2 Fold Change (L2FC)
Hit criterion: Score.1 (Z-score) > 1.96 OR Score.1 (Z-score) < -1.96
Study: Rebendenne A (2022), PMID 35879413

A  secondary CRISPR knockout screen using a custom Cas9-CRISPR KO library (CP1658) was carried out in Calu-3 cells exposed to the SARS-CoV-2 isolate BetaCoV/France/IDF0372/2020.  Secondary screens identified enriched proviral gene hits (positive scores) and depleted antiviral gene hits (negative scores) and validated the genome-wide screens.

Hits (104):
- IRF9 (interferon regulatory factor 9): Z-score 10.9
- ACE2 (angiotensin converting enzyme 2): Z-score 9.88
- TMPRSS2 (transmembrane serine protease 2): Z-score 5.99
- AP1G1 (adaptor related protein complex 1 subunit gamma 1): Z-score 5.61
- SIAH1 (siah E3 ubiquitin protein ligase 1): Z-score 5.49
- CREBBP (CREB binding lysine acetyltransferase): Z-score 4.97
- KDM6A (lysine demethylase 6A): Z-score 4.92
- ARID2 (AT-rich interaction domain 2): Z-score 4.55
- EP300 (EP300 lysine acetyltransferase): Z-score 4.38
- DYRK1A (dual specificity tyrosine phosphorylation regulated kinase 1A): Z-score 4.11
- MEN1 (menin 1): Z-score 3.87
- NF2 (NF2, moesin-ezrin-radixin like (MERLIN) tumor suppressor): Z-score 3.86
- PRSS8 (serine protease 8): Z-score 3.69
- KDM4A (lysine demethylase 4A): Z-score 3.53
- KMT2D (lysine methyltransferase 2D): Z-score 3.21
- SMARCA4 (SWI/SNF related BAF chromatin remodeling complex subunit ATPase 4): Z-score 3.07
- ATP8B1 (ATPase phospholipid transporting 8B1): Z-score 2.99
- IRF1 (interferon regulatory factor 1): Z-score 2.94
- VHL (von Hippel-Lindau tumor suppressor): Z-score 2.91
- GLIS3 (GLIS family zinc finger 3): Z-score 2.9
- MED24 (mediator complex subunit 24): Z-score 2.71
- PSIP1 (PC4 and SRSF1 interacting protein 1): Z-score 2.5
- SAMHD1 (SAM and HD domain containing deoxynucleoside triphosphate triphosphohydrolase 1): Z-score 2.5
- COP1 (COP1 E3 ubiquitin ligase): Z-score 2.49
- ATP6V0D1 (ATPase H+ transporting V0 subunit d1): Z-score 2.49
- ATP6V1H (ATPase H+ transporting V1 subunit H): Z-score 2.44
- H2AZ1 (H2A.Z variant histone 1): Z-score 2.41
- RBM47 (RNA binding motif protein 47): Z-score 2.36
- ATP6V0C (ATPase H+ transporting V0 subunit c): Z-score 2.23
- SMARCB1 (SWI/SNF related BAF chromatin remodeling complex subunit B1): Z-score 2.2
- TNFRSF10B (TNF receptor superfamily member 10b): Z-score 2.09
- SNX27 (sorting nexin 27): Z-score 2.07
- KDF1 (keratinocyte differentiation factor 1): Z-score 2.04
- RAB7A (RAB7A, member RAS oncogene family): Z-score 2.01
- ADAM7 (ADAM metallopeptidase domain 7): Z-score 2
- CUX1 (cut like homeobox 1): Z-score -1.97
- MESD (mesoderm development LRP chaperone): Z-score -1.99
- RGP1 (RGP1 partner of RAB6A GEF complex): Z-score -2.03
- BAZ1A (bromodomain adjacent to zinc finger domain 1A): Z-score -2.05
- THOC3 (THO complex subunit 3): Z-score -2.08
- ACTR2 (actin related protein 2): Z-score -2.11
- RNF4 (ring finger protein 4): Z-score -2.13
- CABIN1 (calcineurin binding protein 1): Z-score -2.14
- LOC728554 (THO complex subunit 3 pseudogene): Z-score -2.14
- WARS2 (tryptophanyl tRNA synthetase 2, mitochondrial): Z-score -2.19
- POLR3K (RNA polymerase III subunit K): Z-score -2.21
- PHIP (PHIP subunit of CUL4-Ring ligase complex): Z-score -2.22
- CHMP2A (charged multivesicular body protein 2A): Z-score -2.23
- DLG5 (discs large MAGUK scaffold protein 5): Z-score -2.24
- MBTPS1 (membrane bound transcription factor peptidase, site 1): Z-score -2.24
- GOLGA6L26 (golgin A6 family like 26): Z-score -2.28
- GOLGA6L1 (golgin A6 family like 1): Z-score -2.28
- VTA1 (vesicle trafficking 1): Z-score -2.31
- DHX36 (DEAH-box helicase 36): Z-score -2.36
- RTCB (RNA 2',3'-cyclic phosphate and 5'-OH ligase): Z-score -2.37
- SNRNP40 (small nuclear ribonucleoprotein U5 subunit 40): Z-score -2.39
- GPX4 (glutathione peroxidase 4): Z-score -2.53
- DCPS (decapping enzyme, scavenger): Z-score -2.55
- PPP1R7 (protein phosphatase 1 regulatory subunit 7): Z-score -2.57
- SNRNP25 (small nuclear ribonucleoprotein U11/U12 subunit 25): Z-score -2.82
- AHR (aryl hydrocarbon receptor): Z-score -2.83
- DNLZ (DNL-type zinc finger): Z-score -2.92
- CTC1 (CST telomere replication complex component 1): Z-score -2.94
- TOP3A (DNA topoisomerase III alpha): Z-score -2.95
- LSM11 (LSM11, U7 small nuclear RNA associated): Z-score -2.95
- CNOT1 (CCR4-NOT transcription complex subunit 1): Z-score -2.95
- TIMM29 (translocase of inner mitochondrial membrane 29): Z-score -2.97
- COG3 (component of oligomeric golgi complex 3): Z-score -2.99
- TBCD (tubulin folding cofactor D): Z-score -3.19
- TXN (thioredoxin): Z-score -3.28
- ADAT2 (adenosine deaminase tRNA specific 2): Z-score -3.29
- PES1 (pescadillo ribosomal biogenesis factor 1): Z-score -3.33
- NELFB (negative elongation factor complex member B): Z-score -3.39
- PPP2R2A (protein phosphatase 2 regulatory subunit Balpha): Z-score -3.41
- DNAJC11 (DnaJ heat shock protein family (Hsp40) member C11): Z-score -3.45
- DPM1 (dolichyl-phosphate mannosyltransferase subunit 1, catalytic): Z-score -3.5
- CDK9 (cyclin dependent kinase 9): Z-score -3.59
- VMA12 (vacuolar ATPase assembly factor VMA12): Z-score -3.61
- TAF1C (TATA-box binding protein associated factor, RNA polymerase I subunit C): Z-score -3.64
- HIRA (histone cell cycle regulator): Z-score -3.71
- SMAD4 (SMAD family member 4): Z-score -3.73
- PGAM1 (phosphoglycerate mutase 1): Z-score -3.73
- HSP90B1 (heat shock protein 90 beta family member 1): Z-score -3.76
- TRNT1 (tRNA nucleotidyl transferase 1): Z-score -3.8
- SEC22B (SEC22 homolog B, vesicle trafficking protein): Z-score -3.83
- METTL14 (methyltransferase 14, N6-adenosine-methyltransferase non-catalytic subunit): Z-score -4.09
- DAZAP2 (DAZ associated protein 2): Z-score -4.12
- PSTK (phosphoseryl-tRNA kinase): Z-score -4.15
- TRIM39-RPP21 (TRIM39-RPP21 readthrough): Z-score -4.17
- PGK1 (phosphoglycerate kinase 1): Z-score -4.25
- ALDOA (aldolase, fructose-bisphosphate A): Z-score -4.35
- MVD (mevalonate diphosphate decarboxylase): Z-score -4.39
- DNAAF10 (dynein axonemal assembly factor 10): Z-score -4.44
- HSCB (HscB mitochondrial iron-sulfur cluster cochaperone): Z-score -4.56
- RPP21 (ribonuclease P subunit p21): Z-score -4.84
- RER1 (retention in endoplasmic reticulum sorting receptor 1): Z-score -5.07
- XRCC3 (X-ray repair cross complementing 3): Z-score -5.18
- MAFK (MAF bZIP transcription factor K): Z-score -5.82
- SNUPN (snurportin 1): Z-score -6.16
- KDM1A (lysine demethylase 1A): Z-score -6.56
- NDOR1 (NADPH dependent diflavin oxidoreductase 1): Z-score -6.75
- CMPK1 (cytidine/uridine monophosphate kinase 1): Z-score -7.93
- VRK1 (VRK serine/threonine kinase 1): Z-score -8.05
- SMARCA5 (SNF2 related chromatin remodeling ATPase 5): Z-score -8.59

Cells: Calu-3 (Lung Adenocarcinoma Cell Line)
Setup: Virus Exposure, 8 Days, Virus: SARS-CoV-2 ( isolate BetaCoV/France/ IDF0372/2020) 0.005 MOI
Phenotype: response to virus
